Set: CPC017 HEPG2 6H-ag 556-10.0
Species: Homo sapiens
Database: Enrichr library LINCS L1000 Chem Pert
Set type: genes differentially expressed after treatment with a drug or compound
Resource: https://clue.io/

Up-regulated or higher (45):
- ADH5 (alcohol dehydrogenase 5 (class III), chi polypeptide)
- AK2 (adenylate kinase 2)
- AP3S2 (adaptor related protein complex 3 subunit sigma 2)
- ARHGAP25 (Rho GTPase activating protein 25)
- ARHGEF7 (Rho guanine nucleotide exchange factor 7)
- ATXN7L1 (ataxin 7 like 1)
- BATF (basic leucine zipper ATF-like transcription factor)
- BIRC2 (baculoviral IAP repeat containing 2)
- C5 (complement C5)
- CCL25 (C-C motif chemokine ligand 25)
- CD163 (CD163 molecule)
- CDC14B (cell division cycle 14B)
- CLEC4A (C-type lectin domain family 4 member A)
- CLN3 (CLN3 lysosomal/endosomal transmembrane protein, battenin)
- CLN5 (CLN5 lysosomal BMP synthase)
- CRYGA (crystallin gamma A)
- CRYGB (crystallin gamma B)
- CRYGC (crystallin gamma C)
- ENPP1 (ectonucleotide pyrophosphatase/phosphodiesterase 1)
- EPN2 (epsin 2)
- EPS8 (EGFR pathway substrate 8, signaling adaptor)
- FBXW10B (F-box and WD repeat domain containing 10B)
- FLJ42627 (uncharacterized LOC645644)
- GLP1R (glucagon like peptide 1 receptor)
- GREM2 (gremlin 2, DAN family BMP antagonist)
- GRN (granulin precursor)
- HNRNPH2 (heterogeneous nuclear ribonucleoprotein H2)
- INHBE (inhibin subunit beta E)
- ITGB3 (integrin subunit beta 3)
- KCTD5 (potassium channel tetramerization domain containing 5)
- LOXL1 (lysyl oxidase like 1)
- MELK (maternal embryonic leucine zipper kinase)
- NPAS1 (neuronal PAS domain protein 1)
- NPBWR2 (neuropeptides B and W receptor 2)
- NR2E1 (nuclear receptor subfamily 2 group E member 1)
- NR2F6 (nuclear receptor subfamily 2 group F member 6)
- PLK1 (polo like kinase 1)
- PMP22 (peripheral myelin protein 22)
- PMPCA (peptidase, mitochondrial processing subunit alpha)
- PNLIPRP2 (pancreatic lipase related protein 2 (gene/pseudogene))
- PTK2B (protein tyrosine kinase 2 beta)
- RARB (retinoic acid receptor beta)
- ST3GAL6 (ST3 beta-galactoside alpha-2,3-sialyltransferase 6)
- TLCD3A (TLC domain containing 3A)
- VIPAS39 (VPS33B interacting protein, apical-basolateral polarity regulator, spe-39 homolog)

Down-regulated or lower (19):
BAD, NRF1, NR0B2, PPIB, FGFR4, GOSR2, TMEM161A, NR0B1, ZSCAN2, ID4, BCLAF1, NPAS2, GM2A, SPAG7, ZSCAN18, ERVMER34-1, ZNHIT2, KYAT3, BCL7A
